Perturbed factor: ERF (DataSet_02_034)
Species: Homo sapiens
Database: KnockTF
Method: differential expression after knockdown or knockout of a transcription factor or cofactor; direction is not given

Most changed genes, in the source's order (500):
COL25A1, LAMA2, MUC17, PRTG, RBMS3, ATP6V1G2, SULF2, ZNF704, OR4F17, LAMC2, CREB3L3, CHRFAM7A, GDPD4, ISM2, DPYSL5, BOLL, NRXN3, PAQR5, SLC47A1, MUSTN1, MYO3A, LPAR6, ALDH3A2, DCC, KCNQ2,
B3GAT1, DNAH12, OR10K1, USH2A, MOG, CLU, OR4D1, MDFI, IHO1, TFAP2C, PLEK, CDH8, CACNA1C, ASB2, EPX, SIX3, SPDYA, DNAI3, GCNT1, FAM3B, SNAP91, HMGA2, PSD3, ZMYND15, SULF1,
SIGLEC9, B3GALT5, TBX15, SPON1, GCNT3, PHF21B, IPCEF1, PDE1A, F2RL1, EPB41L4A, RARRES1, TACSTD2, GAS7, IGFBP2, TDRD10, LRRC19, PLCXD2, SPATA22, ZBTB20, SAMD11, PHEX, SLC6A12, RNASE4, CD160, SOX9,
PI15, MAPK4, NPHP1, C16orf46, WBP2NL, IL6R, MFAP2, SHISA9, SIGLEC6, LILRB1, C1QL2, RPL31P11, MUC20, CRHR1, SFTPA1, ART1, SAG, DSC3, DTX1, GPR65, UNC80, PROM2, ZHX2, HAPLN4, RAET1K,
CRIP3, LRGUK, CCDC85A, ECE2, KLK4, ACSS3, HEG1, LILRA6, CHRNA3, SOX7, ESR1, EFEMP1, DPP6, ALDH1L1, SYT8, ENKUR, ADAMTS12, PKD1L1, PCDH7, VGLL3, PGC, SELPLG, TBC1D3B, OPRM1, USH1C,
TGM5, SACK1C, POU2F3, WNT9B, EYS, RRAGD, MYBPC3, MAEL, CXorf49B, CXorf49, LEFTY2, PRR23C, LSP1, LFNG, ARHGAP10, RBFOX1, RAPGEF4, ABCC3, ZNF385B, ANKK1, PSG9, MAFB, PCDHA2, CHI3L2, GEM,
CTTNBP2, OSGIN1, SLC4A4, NECAB2, TREM1, SLC19A3, FAM171B, FREY1, DTX3, FZD10, MUC5B, OR6Y1, GALR2, ITIH4, SLC16A10, VIPR1, KCNJ13, SMO, SGCB, WDR72, PCSK1, MAGEB10, FAM20C, KCNJ10, SRL,
LY6G5C, HHIPL2, TYROBP, MAP1LC3A, KRT17, DNAH9, PALLD, UACA, SVOPL, NRG2, LRRN1, USHBP1, NRP1, ETS1, ELAVL3, PCDH10, SLC13A5, MX1, COL16A1, BFSP1, MRGPRX2, FAM81B, DNAAF8, FRY, AP1M2,
IP6K3, ZFP28, UPP1, ZBTB32, HHAT, DBH, ST6GAL2, MYH15, CCDC144BP, B3GALT2, PRKACG, MLLT3, OR56A1, BEND4, MFAP3L, TEDDM1, OR2M3, SYS1-DBNDD2, NRG1, GADD45B, ELSPBP1, ENOX1, ITGB2, VSTM2L, IRGM,
N4BP2L1, ACSL5, ITGAX, MSR1, RASSF2, CALD1, PLXDC1, KMO, PLEKHA6, PADI1, NEK10, TLR10, GPX2, NAALADL2, H1-0, ZNF469, AGXT, PCOLCE2, CHRNA4, PRUNE2, STC1, ART3, EPS8, CD300C, GPR142,
TNS3, CAPNS2, WFS1, PRSS2, FHL1, LMCD1, FGD3, FKBP6, PDE6C, ITK, DNAH6, B4GALT6, WDFY4, DUSP26, SCN2A, ADAMTS18, STXBP5L, PPP1R9A, ALCAM, KCNH6, IGSF22, ARHGEF37, PRELP, FOXD4L5, PCDHA4,
C10orf105, HP, GJA5, ADRA2B, NEFL, RGPD5, CASC2, KRTAP10-10, LY6D, TSPAN1, PIWIL3, DDX25, ADCY10, EPHA1, ENPP1, PLA2G4C, TMTC2, LILRB4, SMCR5, EPSTI1, GJC1, KCNN2, GPR155, RARRES2, ADCY2,
HCK, DCLK1, VASH2, ONECUT1, KCNMB2, PLXNA2, CYP17A1, CHN2, FGF19, ABCG4, GABRD, CD96, OR7G2, SGCE, PYY, SPATA6, FAM180A, EFCAB5, SH3BP4, ATP1A2, DZIP1, SPARCL1, NKX2-6, KIF19, CTSO,
TF, PDZD2, TRIM2, GLS2, C1QTNF9B, MIR17HG, CPVL, CD48, BCL11B, ZIC4, FANK1, AMOTL2, IGFBP3, CSGALNACT1, GALNT3, RPPH1, TMEM176A, MPO, LAMA3, MSH4, MMP9, IMPG1, CGNL1, AK7, CDH13,
CELA3A, TMC2, CACNA2D1, RAB39B, TEKTL1, RET, SLC22A11, FRMPD4, KCND3, LEP, OR5AN1, GAS1, GRIN2A, ARSI, PRKG1, ZNF793, TMEM26, SCARNA13, CFP, CELF6, CYP19A1, SLAMF7, FAM138C, BMP7, DNAI7,
BHLHE23, HMCN1, FBLN7, GPR25, CCDC68, HIF3A, ACSM2B, CELSR1, EDN2, SDK1, HEPACAM, AMBN, CCDC149, MUC12, FAAH2, LPL, CYP24A1, TMCC3, CHGB, PNPLA3, SGCG, NEFM, ZNF831, SLC5A10, ZIC3,
BIRC8, VIT, MARCHF1, ANKRD53, DIO1, PTAFR, APBB1IP, AIM2, RNLS, SPINK4, C5AR1, CCDC80, APOC2, SNHG3, RASGRF1, LIMCH1, FOSL2, GABRG2, GNLY, FNDC7, NR1I2, UNC5D, NLGN1, LRRC10B, OR51A4,
DIO2, MEG3, LOC284798, PPAN-P2RY11, CD44, LHX2, DUSP8, ACTL6B, WFIKKN2, ASB9, GBX1, SLC67A1-AS, TBC1D26, LGALS7, NKG7, SMAD9, CPA4, JPH2, ABI3BP, DPY19L2P2, PCLO, C16orf90, PRPS1L1, GLOD5, C2CD4C,
ZNF570, UNC5B, PRR4, NLRP7, SOAT2, DNAH17, BTBD17, ZNF135, CD200R1L, WFDC1, PYY2, KCNA3, KRTAP10-11, SIGLEC14, CD200R1, IRX4, BASP1, CDH5, TMEM169, CDCA7L, OR2A7, ZNF540, RDM1, P2RX2, KRTAP10-1,
GLT8D2, ABCG2, LILRB3, FBN3, LRRC25, TNFRSF25, SERPINE1, CDH7, ZNF423, INPP4B, PDE10A, ENAM, CRP, ABCG5, PARVG, SRRM4, PADI3, IL22RA1, ABCG8, PHLDB2, SLC22A8, IFIT5, SEPTIN14, STEAP2, PLPP3
